CDKN3
Homo sapiens, Harmonizome dataset CM4AI KOLF21J CRISPRi Gene Perturbation Atlas

cyclin-dependent kinase inhibitor 3. The protein encoded by this gene belongs to the dual specificity protein phosphatase family. It was identified as a cyclin-dependent kinase inhibitor, and has been shown to interact with, and dephosphorylate CDK2 kinase, thus prevent the activation of CDK2 kinase. This gene was reported to be deleted, mutated, or overexpressed in several kinds of cancers. Alternatively spliced transcript variants encoding different isoforms have been found for this gene. [provided by RefSeq, Aug 2008] (NCBI Entrez Gene Database, 1033)

Set type: gene perturbation
Association: gene-gene perturbation associations by differential expression of gene A following perturbation of gene B
Measurement: gene expression by RNA-seq

Increased expression (203):
MRPL2 SLC26A9 RSPH6A FIP1L1 PKP1 TM4SF1 HORMAD1 ZBTB40 C8orf48 TMEM191B PDE6C CD96 AASS VIT CCDC15 TUBA3E ESPL1 NDUFS4 PDILT RHOXF2B CD274 PERM1 PAX6 MEF2B SEC24A
GNRH2 C1GALT1C1L ACOT12 PRDM16 CHD4 GRPR MYL4 IL18R1 CRX AGMAT ESX1 SWI5 TAL2 CEP19 LIM2 SLC9C2 TRPV3 TRPV5 TNFRSF9 TDO2 TBC1D3I STING1 H2BC1 IRAG2 SELE
OTOS C3AR1 NHLH2 DNAAF1 TMIGD1 ALPG DIPK1C EXOC1L NHERF4 H2BK1 H3C14 CIBAR2 CFAP276 MAJIN TEX55 SPDYE9 SPRR2D PKD2L1 SLC2A5 STARD6 ARHGAP15 SAMD15 OR10K1 CDK5R2 GABARAPL2
CCDC122 NHLRC1 CACNA1S DDX11 SDR16C5 C1QTNF9B TMEM40 ASB4 FOXC2 TMEM190 RAB36 SPATA25 OR51M1 IMPG2 CXCL16 MUCL1 ABL2 IL36R C2CD4A MUC17 IL40 KCNN4 LRRK2 FBXO47 C11orf16
NPFFR1 EFCAB3 BTNL3 CXCR2 TAS2R50 MKRN3 WFDC9 HMGCS2 DCAF6 TEX12 SAMD5 ANTXRL HAND2 EIF4EBP3 CCNI2 LDLRAD1 FOXF1 ESPNL CLEC18B CLEC18A CPXM2 ZIM2 ARL13A CFB SCNN1B
SPHKAP RPTN SYNGR4 OTOP2 NT5C1A CNGB1 C18orf63 NWD2 RP1 C4BPB LRRC38 CIB3 SLC28A1 GALNT15 PSORS1C1 TBC1D26 KCNK16 LPA GALNT5 ASCL3 OR6J1 ERAP2 FAM161B CYP4B1 TMEM184A
DSPP RBP4 ANKRD30B MAGEC3 PRSS53 ZMYND15 SLC13A2 ERMN FNDC9 HOXB3 CLEC7A TEX9 KIF3A NUP35 KCNV2 AGAP2 HYI CSF1R LMO4 VTA1 RBM42 FBXW12 KMT5B AUTS2 MBOAT1
UTS2B MAX NMRK1 B4GALT2 GNMT TM4SF18 TRIM2 MRPL35 SMIM11 ZMYM2 WARS1 PSMD8 NHLRC3 PLEKHH1 BACE1 GPR161 CSNK1E APP MAK CNIH3 PIAS2 SAXO1 ATP9B PLEKHA3 LAMC2
RAPGEF6 WFDC3 POMC

Decreased expression (86):
UBE2I, GHR, UBE2L3, ATL3, RAD51C, TRIP12, RAB4A, EFNB1, GLB1L2, TEC, TRIM72, PLAC8L1, CSGALNACT1, NRG2, DMPK, DPYSL4, LIF, RAD1, PUF60, POLD1, SMIM36, C19orf73, CDCP2, ZNF608, BMP3,
ATP6V1D, REN, TMEM100, CSK, PCDHB9, TACSTD2, CD68, LCK, CLTC, GOLGA8K, LMX1B, RHEX, ZFP3, SLC22A24, NOX3, EDN3, MSX1, SERPIND1, PCDHA7, HTD2, SLX1A, IRX1, WFDC13, CFAP90, SLC23A1,
MMP3, USP35, ATF1, SYTL1, ARID3B, TMEM140, MAGEL2, PTMS, ARAF, TAFAZZIN, TMEM218, MSANTD4, PRDM1, AP5S1, TRABD2B, MAGOHB, KDSR, GMPR2, ZHX1, NKAP, QRICH2, ZNF160, RPL27A, LPAR1, NDUFB1,
METTL25B, MIGA2, XPA, EVI5L, ANAPC16, SLC7A3, MAML1, CRACD, DPCD, ENTR1, STAT1
